# SLC22A31

Organism: Homo sapiens
Source: CM4AI KOLF21J CRISPRi Gene Perturbation Atlas, Harmonizome

Up-regulated genes (214):
ACKR5, ACSS1, ADCY4, ADM, ALLC, ANKFN1, ANKLE1, ANKRD40CL, ANKRD55, APLNR, APOBEC3A, APOBEC4, APOO, AQP5, ARHGEF15, ARL2, ARNT, ASPHD2, ATP6V1C1, AZGP1, BBS1, BFAR, BHLHE40, BOD1L1, BTK,
C1orf174, C4orf46, C9orf152, CCDC178, CCDC18, CCDC187, CCN5, CD1E, CELF3, CFAP410, CFTR, CHRNA6, CIMAP1D, CLCNKB, CLEC5A, CLIP2, COL9A2, CTAGE9, CYP27B1, DCAF4L1, DHRS7B, DHRS9, DMRT1, DNTT, DPCD,
DPPA3, DRD2, EDA2R, EFCC1, EIF4E1B, EIPR1, ELAC2, EMCN, ENKUR, ENTREP1, ERFL, ERN2, ETFB, FAM114A1, FAM221B, FAM43B, FCN1, FEM1B, FOXF1, FOXRED2, FTL, GATA4, GBP4, GNA15, GPRASP3,
GRAP, GREM1, GRIN2C, GRIN3B, H3-3A, HCRTR2, HELQ, HES4, IBTK, IKZF4, ITIH4, KCNJ9, KCNU1, KIF12, KLK1, KLK11, KLLN, KRT15, LAMB3, LDHAL6A, LGALS4, LHFPL7, LIPK, LKAAEAR1, LMOD2,
LMOD3, LMX1B, LOC107986837, LRRC43, LRRC63, LRRIQ3, LY75, MAMLD1, MARCKSL1, MUC20, MYCT1, MYOZ2, NBPF1, NDUFA8, NIPA1, NKX6-3, NOP2, NSUN5, NTRK1, NUTM2A, OR13G1, OR2V1, OTOP2, PASD1, PCARE,
PCDHGA7, PHACTR2, PIP5KL1, PLEKHM1, PNKD, POPDC2, POSTN, POU2AF1, POU2AF2, PPP1R14C, PPP1R3C, PRDX1, PRELP, PRSS50, PSTPIP1, PTGER2, PTH2, PTPN22, PTPRN2, PXT1, RAB6D, RAET1E, RASGRP3, RBM24, RGPD3,
RGR, RGS21, ROPN1B, RPEL1, RPL10, RPL24, RPL39, RPL41, RPS14, RPS27A, RTL9, SAXO2, SCRT2, SEL1L2, SERTM1, SH2D4B, SHD, SLC16A8, SLC26A9, SLC6A4, SLC7A4, SMCO3, SNX29, SNX31, SOS2,
SPG7, SPINK14, SPMAP1, SPMIP3, ST6GALNAC1, STAB1, SUCLA2, TAS2R60, TBX18, TCF23, TEX2, TH, TIMM17B, TINAGL1, TLDC2, TMEM185B, TNR, TRMT1L, TRNP1, TSPAN1, TTC36, TTC9, TUBA1B, TUBB1, UCP1,
UGT1A8, USP38, VCX3B, VWA3B, VWC2L, XCL1, XCR1, XKRX, XRCC5, ZFP92, ZMYND15, ZNF226, ZNF76, ZPR1
